Organism: Homo sapiens
Source: Harmonizome dataset LINCS L1000 CMAP CRISPR Knockout Consensus Signatures
Set type: gene perturbation
Association: gene-gene associations by differential expression of gene A following perturbation of gene B
Measurement: gene expression by L1000 assay

Increased expression (250):
S100P, ATF3, LCN2, CLU, G0S2, SIK1, CSTA, MGLL, HSPA1A, KRT7, ALOX5, KRT23, CRYAB, DEFB1, TCN1, KRT14, CLTB, STC2, CDKN1A, RGCC, TRIM29, CHST15, SLPI, DNAJC6, CXCL8,
SERPINB2, PERP, HMOX1, TGFA, IFI27, ANXA3, TGFBI, AQP3, FOSL2, TACSTD2, GPRC5A, NNMT, PELI1, S100A9, VAMP8, ACKR3, ADIRF, NAMPT, YBX3, KRT17, AOPEP, TPM4, HSPB8, TUBB2A, PPP1R15A,
ASNS, MYBPC1, MT1X, ABHD4, H2AC6, IL1RN, TM4SF1, CALB1, INHBB, CD55, DNAJB9, CYP1B1, SLC6A14, WIPI1, CYTH1, S100A11, RAPGEF2, PFKFB3, MT1M, BTG1, S100A8, AKR1C2, PPP1R3C, RHOB, BCL3,
LAMB3, IFRD1, MMP7, KLK6, TUBA4A, GABARAPL1, FSCN1, GADD45A, S100A12, GABRP, CLDN10, ALDH2, TGM2, CCNG2, KLK10, PSAT1, RND3, SERPINB1, BIRC3, S100A2, BPGM, PUF60, CFD, RTN2, DNAJC12,
CXCL5, SPOCK2, MVP, CSRP2, CYBA, SERPINB5, LMCD1, CD40, KRT19, C5AR1, ASS1, ACTA1, GPR137B, KRT13, SLN, PMEPA1, HBD, CHAC1, CXCL1, SLC30A1, SLC12A2, ZBED2, CLC, IL1R1, MT1F,
RHCG, CDA, TCIM, AKR1C1, IGFBP4, EZR, HSPA6, GAREM1, MUC16, ANXA1, GDF15, MCOLN1, OSBPL3, TNFSF10, HSPA2, H2BC5, EEF1A2, PLLP, ARPP19, KYNU, HBEGF, RRAD, DNAJB2, PLCB1, RELB,
H1-2, TUFT1, KLK11, EPHA2, EPS8L1, MAP1LC3B, CSF2RB, TTN, ATP1A2, TUBB2B, ALDH3B1, CNTN1, RAB9A, SLC7A11, SOX9, ALDOB, ALOX5AP, MT1G, LYPD1, SLC2A1, LCP1, RUNX3, RHOF, LYPD3, AMOTL2,
NEBL, CXCL2, SH3BGR, GREM1, DHCR24, NFATC3, MT1H, GRN, ELF3, LBH, PLXNB2, INHBA, FAM107A, FADS3, MX1, SERPINA1, SPRR3, AKR1B1, TPPP3, RABGGTB, NPAS2, RRAGD, CXCL6, THBD, CEBPB,
TSPAN1, RUNX1, PTHLH, COQ8A, CCL4, PSCA, ZYX, SLC38A1, SLC4A1, GCNT3, MSMB, CNOT4, EIF5A, CYTIP, AKAP9, CEACAM6, SLC31A2, RRP12, SLC3A2, LYZ, CKM, MFSD1, FZD10, BASP1, MT1E,
TCL1A, CITED2, JPT1, BTG3, PHLDA1, RAB11FIP1, ECM1, TFRC, UCP2, TAF1D, ELL2, CREB3L2, SASH1, BID, MLLT11, LAMC2, DNAJC2, BTG2, SGCE, SLC2A5, SEL1L3, IGF1R, HYAL1, PSAP, TNNC2

Decreased expression (250):
PAK1, KIF20A, AMDHD2, NRN1, RPS4Y1, SPRED2, CPVL, SFRP1, THAP12, CIAO3, CDC20, GPC3, BCHE, ATP6V1D, CDH3, GNAS, RAD23B, CLNS1A, DLGAP5, BEX3, TSPAN4, LMO3, ALG8, ACOX2, ENO2,
TNFSF4, WDR7, NRGN, PRKCB, SPINK2, NARS2, CD1E, SKP2, NME4, DPYD, DHFR, CLCA1, PTTG1, ITM2A, CCNA2, RGS5, EIF1AY, CXCL9, NUCKS1, HOPX, GALNT12, ALDH1A2, CDH1, IMPA2, SPARC,
GINS1, FAM162A, EPHA4, ENPP1, CXADR, TYRP1, SH3BGRL, PLN, NELL2, CCNG1, PDHX, KDM5D, PCSK1, CEBPA, GANAB, BCL11B, CDCA4, DIRAS3, DPYSL3, ERAP2, MGP, CD1D, A2M, CD200, SREBF1,
POLE2, MELK, RDH11, HADHA, NCAPG2, CXCL10, FGFR3, CEP55, CD36, NKX2-1, IARS2, GNAI1, RMI1, THYN1, SLIT2, CD2, SFTPB, HPGD, AP1S2, CCNB2, CRABP1, DNMT3B, LMNB1, INSIG1, BCL2,
POSTN, HAPLN1, COL1A2, SERPINF1, TSHR, METRN, ACYP1, MAP7, OXA1L, NETO2, UNG, TOX3, KIF4A, BUB1, CENPF, ACSL5, PDGFC, CA9, FOXM1, SLC37A4, NTS, FABP7, KIF15, ELOVL6, EFR3A,
SMARCA1, ASF1B, CHGA, PMEL, ARHGAP15, MTARC1, CDCA3, ACTG2, ESR1, GIMAP5, PRMT2, SFTPC, FGL2, MYH11, ESRP1, STEAP1, ISOC1, CDC25B, DEK, EPCAM, FAR2, GIMAP6, EPS8, BIRC5, BEX1,
THPO, RCN2, IL13RA2, TRIP13, CCNF, HMMR, TCEAL9, PSRC1, PDLIM3, TMEM106C, ARPC5, CHEK2, DEGS1, CCL5, PTGIS, LRRC17, ANP32E, TMT1A, UBR7, DDX3Y, RGS4, ALDH9A1, SLC3A1, SFRP4, SI,
LUM, OCRL, SKIC8, RNF130, RIPOR2, PER3, OGN, HAUS4, DET1, RNASEH2A, TACC3, CEP15, ADH1B, NHS, CHKB, CDKN3, ABHD10, AKAP7, CXCL14, HOXA5, APOBEC3B, COL5A2, TMEM126B, SMC2, CCR5,
TIPRL, NEK2, LIN28A, GIMAP4, GASK1B, CD99, HPF1, ASPN, CLEC10A, TMEM38B, MDFIC, ACP6, UGT2B17, ESD, ELP4, ARRB1, NDC80, PRC1, PDE8B, SLC26A2, TRIM44, LIG1, TOP2A, L1TD1, HDAC6,
MPI, AMD1, LPAR6, E2F8, HACD1, MEP1A, GALNT11, PNMA8A, SPRY4, EPAS1, SNUPN, PDE3B, USP9Y, GPHN, HOXB6, CELP, TMEM230, TG, SV2A, TMSB15A, ADAMDEC1, HS2ST1, DCLK1, RERE, STMN1

Gene list: PTPRJ
protein tyrosine phosphatase, receptor type, J. The protein encoded by this gene is a member of the protein tyrosine phosphatase (PTP) family. PTPs are known to be signaling molecules that regulate a variety of cellular processes, including cell growth, differentiation, mitotic cycle, and oncogenic transformation. This PTP possesses an extracellular region containing five fibronectin type III repeats, a single transmembrane region, and a single intracytoplasmic catalytic domain, and thus represents a receptor-type PTP. This protein is present in all hematopoietic lineages, and was shown to negatively regulate T cell receptor signaling possibly through interfering with the phosphorylation of Phospholipase C Gamma 1 and Linker for Activation of T Cells. This protein can also dephosphorylate the PDGF beta receptor, and may be involved in UV-induced signal transduction. Multiple transcript variants encoding different isoforms have been found for this gene. [provided by RefSeq, Jul 2008] (NCBI Entrez Gene Database, 5795)
Link: https://ncbi.nlm.nih.gov/gene/5795
